Organism: Homo sapiens
Source: Harmonizome dataset NIBR DRUG-seq U2OS MoA Box Gene Expression Profiles
Set type: drug perturbation
Association: gene-drug perturbation associations by differential expression of gene following drug perturbation
Measurement: gene expression by RNA-seq

Increased expression (1):
- CNPY1 (canopy FGF signaling regulator 1)

Set: BA-46-AB67_0.1uM
Dose=0.1uM, Zantac, Histamine H2 Receptor Antagonists targeting HRH2 (Novartis, 3001055)
Link: https://pubchem.ncbi.nlm.nih.gov/compound/3001055
